Organism: Homo sapiens
Source: Harmonizome dataset LINCS L1000 CMAP Chemical Perturbation Consensus Signatures
Set type: small molecule perturbation
Association: gene-small molecule associations by differential expression of gene following small molecule perturbation
Measurement: gene expression by L1000 assay

Increased expression (261):
ACOT8, GCAT, FNDC4, CAMK1, MRPS11, WNT8B, CYP46A1, LHX5, NECAB3, LGALS1, PHKG1, FABP5, HIF3A, MRPL12, SLC18A3, MOSPD3, KRT33A, GNB1L, FBXL8, CRNN, GUK1, GPR135, TMEM160, FER, KANK3,
NPY, MYL9, ROBO3, ITPK1, AP3S1, GAMT, AMD1, FGF6, MPV17, MARCHF2, VEGFB, ADAMTS13, TIMM10, NTAN1, FGF21, ABCG4, LMX1B, UBTD1, ZNF593, PYCR3, GET3, ANKRD2, REEP2, NPAS1, PNLIPRP2,
RAB5IF, CRYBB2, NKX2-8, SNN, IGF2-AS, GPS1, ICAM2, KLK15, KLHL23, SH3TC1, TUSC2, HS1BP3, PRDX2, MAPK3, CENPX, TULP1, DGAT1, TXN2, PSPN, CPVL, BTNL3, RRAS, RFX2, SDHAF1, MAGEB2,
MSRB1, TRPM8, FBXO40, MADCAM1, NOP14-AS1, SLC25A11, ITPKA, RPL3L, PRMT7, RENBP, SOBP, POM121, HOXB13, HAUS7, OPRL1, NT5C, STOML1, ADRA2B, ADSL, NDUFB8, RAB40AL, GIPC1, HYAL2, EPCIP, PCYT2,
GPR32, RPS6KA1, NDUFB7, PPP4C, TYROBP, UBE2M, NCAPH2, H1-3, PTGES2, TIMM8B, MRPS18A, MRPL23, PDE9A, RNF141, KCNF1, KRT3, OBSCN, COX6A2, MXRA7, CPA4, ORMDL2, ZNF771, SNTG2, PCBP3, LRRC20,
NFKBIA, JPT1, AGAP2, FHL1, HMOX2, TBX10, ASIP, MYBPC1, SLC7A10, RND2, SLC13A2, NDUFS7, PYGM, MYH7, DBNDD1, SAP30BP, PRR34, DDA1, UQCR11, FABP3, NOS1, CRIP2, NXN, GDF2, SIVA1,
ZMAT5, IFT52, EDN1, EEF1AKMT2, TMED3, ANTKMT, MCAT, RRP9, UBE2N, SLC50A1, TCAP, UEVLD, BOK, CYC1, C12orf43, BCL7C, FN3K, COX5B, MYBPC3, CDK5, GATD3, ABHD8, AMDHD2, MVK, XYLB,
CETN2, MAPK4, RASGRP2, TERT, SLURP1, AURKAIP1, H1-0, MVD, ERI3, JMJD4, RAB40C, SDHAF3, ATP5MC1, DEF8, RTL8C, RER1, CAMKMT, CCDC85C, CAPN11, IDH3A, PYY2, CDHR5, EXOSC4, GPD1, SSNA1,
DBP, MAPKAPK3, PHYHIP, GALK1, NMRK2, TM7SF2, PMM1, SH3BGR, ILK, ST3GAL5, RHOB, SPEG, GAS2L1, SSTR5, BAD, ZBTB7B, EMC8, NXT1, CLPP, ZDHHC14, MYCNOS, FOXL1, CTRB2, PPY2P, BZW2,
CD300A, PDE11A, LSM4, CACNA1G, CUEDC2, LBX1, SLC5A1, PITX3, CTRC, PSMC3IP, H2AC25, C19orf53, BNIP1, PRPF39, FAM110D, NDUFA7, IL17RC, HPCAL1, SCNN1D, TWF2, UQCR10, SEMA6C, SNRPB, GPX3, BBLN,
CDX4, BARX2, NOL12, TGM3, RFC2, HTR1A, CDKN1C, NFE2L2, ATP5MC3, H2AC13, CDKN2B

Decreased expression (256):
CLASRP, SETD1B, INPP5B, SF3A1, SMC3, TXLNA, KIFBP, CCNI, TGOLN2, PHF8, HCFC1, AP1G1, CYP1A2, FCHSD2, SLCO1B3, MAU2, ZC3H11A, FAM20B, PARP1, ZNF318, ZXDC, CHST1, SRSF4, TEC, ZNF695,
SUGP2, DHX9, DNAJC13, ANKRD12, CHST4, DHX16, YLPM1, CTCF, FOXA2, HTATSF1, PZP, PHIP, PIK3R4, TSBP1, GPR107, PRDM10, RBM5, PABPC1, MAP3K5, YTHDF2, NCOR1, CENPF, DENND4A, CYLC2, TMEM39B,
TAT, KLHL3, ZNF227, HNRNPM, COL14A1, RSF1, SEC16A, ITGA9, SLCO1B1, BCL2L14, SLC22A1, SLCO1A2, NASP, PPFIA1, FGF7, DIAPH3, LRP12, SENP6, TNIP3, MED12, NT5E, GPX2, RESF1, NMBR, ZNF638,
MTO1, PTK2B, DAZL, UVRAG, RIPOR2, PPP1R10, CBX5, CPT1A, DYRK1A, CHTOP, STARD5, CHD4, PNN, MAML1, NUMA1, FNBP4, DNMT1, NCOA6, SMARCA2, AUTS2, CEP192, CDC5L, LRRC8B, MPL, FOCAD,
KCND3, CENPC, GYS2, NSUN7, GRIN2A, DDX5, SLTM, IFNA5, RBM23, NR4A2, WIPF2, HNRNPU, TSC1, STAT5A, SUSD6, C2orf68, NID2, RBM10, CLEC1B, TPR, PLAA, MDC1, MXRA5, DERL1, SNX19,
ANKMY1, TMEM109, TAAR2, EMSY, RBM15, BSDC1, ADD2, LECT2, PRPF3, SON, CALB1, KDM6A, SRPRA, INPPL1, BTG4, BRD7, TFF3, MBTPS1, HAO1, SLC38A2, BTN2A1, SRRM2, MASP2, ZBTB14, APOF,
TDO2, REST, ABCF1, ADNP, RANBP2, PLXNA1, FOSB, LAMP3, TCP11, LCOR, LAX1, MED23, GLS2, CTAGE1, TP53BP1, IFNA16, ZNF24, APOL6, CLEC4E, EGFL6, PDZRN4, RAF1, CREBBP, CPSF7, NBR1,
SYT13, GBF1, SLC22A3, ACIN1, ZNF274, SNRNP200, SLC36A1, SEC63, BRD2, ARID1A, ST3GAL1, ERCC5, HNRNPA2B1, USP12P1, HLX, TRIP12, GDF3, CYTIP, TRIM26, POU2AF1, AGTR1, VPS52, SELENBP1, ATF7IP, SERPINB10,
WDR44, ZNF273, BDH1, RNF44, PMAIP1, TRIM44, SELP, WAPL, TFPI, HTR2A, COL1A1, CYP2B6, UBE2Q1, MBL2, GABRB3, ITIH4, S100PBP, SLC35E2B, RREB1, MORC3, ERMAP, MTMR3, PPEF2, PABPC4, NUP153,
ARAF, PRPF8, GCKR, NF1, C9, PYHIN1, IGFBP1, AKAP8, KCNV1, POLR2A, TROAP, PCBP1, ZNF701, SNRNP70, TBXT, CPSF6, KCNJ2, CBX1, DSP, COL6A1, CA1, API5, IFNA7, VCP, ARCN1,
PIK3CB, PTGFR, RANBP9, KIF4A, RAC1, ROCK1

Gene list: BRD-K70315531
